# CPC006 PL21 6H-dorsomorphin dihydrochloride-10.0

Organism: Homo sapiens
Source: Enrichr library LINCS L1000 Chem Pert
Set type: genes differentially expressed after treatment with a drug or compound
Resource: https://clue.io/

Up-regulated or higher (167):
AAGAB, AASS, ACAA2, ACOX1, ACSBG1, ADAMTS7, ADCYAP1, AFP, AGER, ALOX5AP, ANKRA2, ARHGAP19, ARHGAP22, ARHGAP28, ARHGDIA, ARID3B, ASPH, ASPN, ATP6V0A1, BIRC3, BRD3OS, BTBD3, CALY, CAND1, CAPRIN1,
CASP1, CCKAR, CCNC, CEP104, CEP85, CHML, CLCNKB, CLIP1, CMAS, COCH, COIL, COPS7B, COPS8, COPZ1, COX7A2, COX7C, CPA2, CRBN, CREB1, CTAGE1, CYP51A1, DCAF11, DCAF6, DDX27, DDX28,
DDX31, DDX60, DLEC1, DLGAP2, DMWD, DPF2, DRD1, DTNA, ERG, EXOSC4, FAM234B, FBXO21, FGFR3, FRMPD4, GAS8-AS1, GCLC, GFAP, HAVCR1, HMBS, HSPA13, HSPG2, HUNK, HUS1, IDUA, IFNA2,
IFNGR1, IFT122, IFT81, IGHM, INF2, INHBE, INPP5B, INSRR, INTS9, IPO7, ITCH, ITGA2B, JPT2, KDM3A, KDM4A, KERA, KLHL26, LAMP2, LDB3, LOX, LSM14A, MAB21L1, MAP2K2, MAP4K5, MARS1,
MCFD2, MEIS3P1, MIS18A, MRPL24, MT1G, MTMR7, NABP1, NBR1, NCR3, NEU2, NFIB, NMT1, NPAS1, NPAS2, NPFFR1, NPR2, NR2E3, NR3C1, NR4A2, NRG1, NRXN2, NTRK2, OGT, P2RY2, PATJ,
PDLIM4, PIGF, PKP3, PLXNB2, PNOC, PODNL1, POLR2I, POU3F2, PPP1R9A, PPP2R5B, PRDM2, PRPF18, PSORS1C2, PTMA, PTPRC, PTPRJ, RAD50, RBM42, RHOV, RNF34, RTN3, SHTN1, SIGLEC8, SPICE1, SYNRG,
SYTL2, TAF4, TAPBPL, TBC1D1, TCP11L1, TGFBR2, TGM2, TM4SF1, TMPRSS3, TRIM13, ULK2, WASHC3, WFDC8, YRDC, ZKSCAN4, ZNF10, ZNF16

Down-regulated or lower (83):
ACAT1, ACTB, ADCY2, ALDH1B1, AP3S2, APBB2, APOC4, ARF1, ARID5A, ARL1, ARL6IP4, ASGR2, ATP11B, ATP6V1D, ATP7A, ATP8B4, BABAM2, BAIAP2, C2, CAPN1, CBR3, CCL11, CD40, CDK1, CENPC,
CEP83, CHTOP, COG7, COL1A1, COL4A3, CORO1A, CROCC, CRYZL1, DCHS1, DHRS2, DIAPH1, DNAJC4, DNAJC9, DOT1L, EFCAB14, EGFR, EIF2B1, EML3, FAM162A, FBP2, FBXW4P1, FERMT2, FPR3, FXR1, FXR2,
GALR3, GATA3, GID4, GNAT1, GOSR2, GRB10, GUCY1B1, HERC6, HFE, HSPH1, ICAM3, IGHM, KIF20A, MELK, MNAT1, MTERF3, NPEPL1, NRAS, NUP62, OXA1L, PIK3C3, PRB1, PRG4, RAB27A, RBM15B,
RBMS1, RPS6KA1, SCP2, SEC61A2, SLC25A46, SMNDC1, XPNPEP3, ZNF586
